Organism: Homo sapiens
Source: Enrichr library LINCS L1000 Chem Pert
Set type: genes differentially expressed after treatment with a drug or compound
Resource: https://clue.io/

Up-regulated or higher (32):
DNASE1L1, HSPH1, ATG9A, AKR1B1, CCHCR1, CAPZA2, CDX1, NFATC3, HDC, CREB3L1, CACNG5, HEBP1, JPT2, ACRV1, BAP1, NOTCH1, DNAI2, TCERG1, SH3BP5, CAPN9, INTS3, RBMX, PTK2B, HOMER2, TSKU,
CCL18, SORBS3, HEMK1, ASXL2, DSG2, APOE, P4HTM

Down-regulated or lower (13):
- ALDOA (aldolase, fructose-bisphosphate A)
- ATP2B2 (ATPase plasma membrane Ca2+ transporting 2)
- AURKA (aurora kinase A)
- CCDC15 (coiled-coil domain containing 15)
- CLEC1B (C-type lectin domain family 1 member B)
- DTNA (dystrobrevin alpha)
- IL17RC (interleukin 17 receptor C)
- LMX1B (LIM homeobox transcription factor 1 beta)
- MTCL1 (microtubule crosslinking factor 1)
- RASGRF1 (Ras protein specific guanine nucleotide releasing factor 1)
- RECK (reversion inducing cysteine rich protein with kazal motifs)
- TMCO1 (transmembrane and coiled-coil domains 1)
- TP53BP1 (tumor protein p53 binding protein 1)

Gene set: CPC006 HT29 6H-BRD-K37865504-10.0
